Organism: Homo sapiens
Source: Enrichr library LINCS L1000 Chem Pert
Set type: genes differentially expressed after treatment with a drug or compound
Resource: https://clue.io/

Up-regulated or higher (40):
ADRA1A, AGXT, AKAP8, ANK2, ANXA2P2, CCKAR, CCND2, CEP76, CHAC1, CRBN, DICER1, HMBS, HSPA1L, IFNGR1, IGF1R, IGFBP1, IL16, INTS9, IPO9, JPT2, KSR1, MPZL1, MYCBP2, NPHS1, PATJ,
PBX1, PGAM1, PHKA1, PMEPA1, PRDM2, RELB, RFPL2, RTN3, SLC25A13, SLC29A1, SPINK2, SRC, TBC1D1, TXNRD1, UBR7

Down-regulated or lower (22):
AKR1C1, ALOX5AP, ASMTL, ASS1, ATP2B4, BBX, CACTIN, CCL5, CCNL2, CDC5L, CRIPT, DNPH1, DPY19L2P2, DRAP1, EHMT1, EIF4EBP1, ESRP2, HFE, KDSR, KNOP1, NR2C2, SPX

Gene set: CPC009 MCF7 6H-clopidogrel-10.0
